Gene list: Impact Sevoflurane Priming B16F10 GSE135690 1
Species: Mus musculus
Database: Enrichr library RNAseq Automatic GEO Signatures Mouse
Study: GSE135690
Set type: genes differentially expressed between conditions of a GEO RNA-seq study

Up-regulated or higher (250):
Atp7b, Pfkl, Pgk1-rs7, Gapdh, Gstp2, Pdia6, Mif, Siah1a, Tuba1a, Rnf166, Jdp2, Gm11249, Gm5931, Rpl39, Hpse, Map2k1, Iah1, Pde4d, Patj, Trim63, Cyba, Fam162a, Slc2a1, Atf5, Rps15a-ps7,
Alg12, Cox4i1, Ppme1, Sars1, Selenok-ps8, Tmem134, Soat1, Psat1, Ankzf1, Shc1, Pkm, Gm4724, Pla2g2e, Cryz, Gyg1, Mt1, Tyrp1, BC055324, Sec61b, Asns, Slc37a4, Eif1b, Insig2, F3, Crmp1,
Rpl10a, Zfp593os, Prelid2, Gstm5, Eci1, Pard6a, Sf3b3, Adm, Rpl30-ps3, Rpl36a-ps2, Gm9726, Tefm, Fau, Ciao2b, H2ac5-ps, Ccn1, Fez1, Ifi27, Acsf3, Pfkp, Rpl36, 6430548M08Rik, Hexa, Aldoa, Dcaf12,
Slc2a4, Ubc, N4bp3, Sesn2, Gm28437, Gm13453, Gstm2, Pmel, Tmem9, Grcc10, Chac1, Atp6ap1, Herpud1, Ctsd, Anxa2, Slc25a36, Ctsa, Plod2, Atp6v0d1, Cdk2ap1rt, Zfp575, Cpne4, Ddost, Mcrip1, Hmg20a,
Pdk3, 6030458C11Rik, Rab38, Creld2, Gm10780, Serpinh1, Scarb1, Tmem50a, Mthfd2, Zkscan5, Xbp1, B3gnt4, Tmc8, Bsg, Atf4, GM21958, Lrrc8d, Ost4, Gm6158, Hba-a1, Chchd6, NAT6, Srprb, Gm7299, Arhgef10l,
Fbln5, Ldha, Prkab2, Pigt, Pgm2, H2-K1, Ca9, Ddr2, Gng5, Pgk1, Rps23, Wbp1l, Gm11110, Gm15470, Hilpda, Mboat2, Fam171a1, Sppl3, Rec114, Bnip3, AI413582, Mib2, Sun1, Gm10175, Rpl35rt,
Dguok, Mgarp, Tom1, Hbb-bs, Prdx1, Pck2, Apoa2, Apold1, Aph1c, Cdc42bpb, Gpr137b, Hhipl1, Rsrp1, Serf2, Trappc6a, Tango6, Ppia, Itga9, Jph2, Lgals1, Ddit3, Zdhhc7, Prr13, P3h3, Lrrc4b,
Rps28, Kctd3, GM20671, Vhl, Ndufv3, Gaa, Rps7-ps3, Hk2, Atp6v0b, Aars1, Glod4, Zc3h10, Atp6v1f, Gm13736, Nupr1, Gm10108, Chkb, Arfip1, Stim2, Tspan9, Irf2bp2, Vmn1r181, Amdhd2, Lonp1, H2-T27,
AI429214, Pet100, Eif3f, Amfr, Grhpr, Mpp2, Gsta4, Wdr83os, Tpi1, Mafk, Garre1, Asb2, Gm10076, Polr2c, Bnip3l, Lsm14b, Xpnpep3, Cog4, Gm9385, Gm14853, Ndufa11b, Cebpg, Rapgef2, Cyb5a, Selenbp1,
Prkcz, Gm26920, Ptbp2, Gm44790, AI846148, Higd1a, Gabarap, Gm15725, Gm15109, Pdzk1ip1, Gmppa, Acp6, Zfp317, Cox7c, Gm12366, Sectm1a, Tfcp2, Slc39a3, Pcyt2, Aldoc, Trpm1, Fxyd1, Gde1, Mgll, Rpl13

Down-regulated or lower (249):
Mgl2, Cfh, Trem2, Mylk3, Nat8f7, Slit3, Gm12191, Cebpa, Tnxb, Nrep, Kit, Pira1, H2ac8, Mapk4, Col4a1, Entpd7, Ggct, Eif4a3l1, Gm6750, Padi4, Apol9a, Casp12, Cd33, Apbb1ip, Serhl,
Gabra3, Ly6c1, Gm9945, HIST1H2AP, Ptgfrn, Msln, Cd55, Epb41l3, Pkhd1l1, Arhgef9, Acox2, Msr1, Ceacam2, Emp2, Serpina3g, Pdgfra, Pdlim4, H3c11, Apobr, Heg1, Gm12751, Egln3, H2ac7, Gm14681, G6B,
Upk1b, Chrng, Socs3, Pid1, Prokr1, Tnip3, Spata13, Gm15085, Zfp82, Ebf1, Gm14046, Exoc3l2, Ptgr3, Vcan, Gja4, Cyp1b1, Kctd11, Pik3cg, Pappa, Spi1, Cldnd1, Abca9, Dysf, Spag8, Tbxas1,
Ramacl, Naip6, Fmo2, Rgs1, Ms4a6d, Gm14418, Slc7a2, Gm5937, Ptpn13, Dpp4, Cfap46, Mst1r, Muc16, RP23-435J8.1, Cdcp1, Pcnx2, Mefv, Styx, Fst, Lrrn4, Dnajc6, Cabp7, Nlrp1b, Vdr, Krt19,
Cracdl, Il1r1, Tmem47, Gja5, Gvin-ps4, Gbp6, Fgf2, Elmo1, Fosl1, Rsl1, Atp5l-ps1, Rcor3, Ildr2, Sphk1, Cxcl5, Lair1, Selp, AIM1, Itgb8, Camk1d, Gm4332, Shtn1, Rab7b, Tek, Rassf4,
Smoc2, Cxcl9, Dtx4, Gm14382, Or4k40, Adgrd1, Cdh5, Gfpt2, Plxna4, Ott, Col4a2, Ciita, Cdh3, Mab21l3, Syne3, Naip1, Xdh, Unc45a, Slc15a3, Cd180, Col24a1, Clec12a, Ptpn5, Medag, Qpctl,
Abcg3, Creb5, Igfbp5, Slamf8, Hecw2, Josd1-ps, Zfp366, Mageb16-ps2, C3ar1, Mtus1, Saa3, Bcl2a1b, Kalrn, Pxdn, Flrt2, Bicc1, Armcx4, Simc1, Gbp4, Aplnr, Nod1, Cd244a, Spns2, Ca12, Lipo3,
Amer1, Rgs7bp, Fhip1a, Gm12185, Abcc3, Gm14410, Sncaip, Syt12, Gm28035, Gm3724, H2bc7, Slc39a8, Oasl1, Cdh11, Gm8399, Steap4, Fam217b, Aplp1, Wt1, RP24-560O24.2, Cmklr1, Tmem108, Mansc1, B3gnt5, Clec4a2,
Aox3, Arhgap24, Ptprb, Frmd4b, Adap2, Dram1, Asap3, Fcgr2b, Aoah, Atp10a, C5ar2, Anpep, Slc6a4, H4c2, Serpinb2, Mfap3l, Kcna5, Tmem254, Amigo1, Tnfrsf21, Gm4735, Chst11, Dipk2a, Egfr, Plscr2,
Hspa12a, Fam78b, Myo1d, mt-Nd1, P3h4, Gm18537, Cald1, Ftl1-ps1, Tpm3-rs7, Ppp1r14c, Bcas1, Olr1, Irag1, Mpzl3, Usp13, Ccr5, Gm8624, Prex1, Or2y7, Pmepa1, Tagln2, Capn3, Adamtsl1, Galnt4
